# Famciclovir-1200 mg/kg in Saline-Rat-Spleen-3d

Organism: Rattus norvegicus
Source: Enrichr library DrugMatrix
Set type: genes differentially expressed in rat or human cells and tissues after a compound
Resource: https://ntp.niehs.nih.gov/drugmatrix/

Up-regulated or higher (347):
Abi1, Acly, Acp5, Acta2, Adgre5, Adora3, Akt2, Aldh3a2, Alox15, Anapc5, Anpep, Apoa1, Apoe, Arhgap27, Arhgdib, Arhgef18, Arpc1b, Asic3, Asxl1, Atp1a3, Atp1b3, Atp5pb, Atp5po, Bcap31, Bcas2,
Bex3, Bri3, Btg2, C17h6orf62-ps1, C1qb, C1qc, Calm2, Canx, Cavin1, Ccdc43, Ccl6, Ccni, Cd36, Cd40, Cd48, Cd53, Cd63, Cdc25b, Cert1, Chtopl1, Ciao2a, Cinp, Cish, Cks2, Clic5,
Cltc, Clu, Cndp1, Coa4, Copa, Copb2, Cops4, Cops9, Cox5a, Cp, Cpeb4, Crtc2, Cs, Ctbp1, Ctsc, Ctse, Ctss, Ctsz, Cxcl12, Cycs, Dapk1, Dazap1, Ddx27, Degs1, Dek,
Dennd5a, Dhrs1, Dnmt1, Dock8, Dohh, Dstn, Echdc2, Eef1e1, Eef1g, Ets1, Ewsr1, Exoc3l4, Fabp4, Fam111a, Fam117a, Fam120a, Farsb, Fbxw11, Fcmr, Fcna, Fech, Fermt3, Fgl2, Fmnl1, Fnbp4,
Foxn3, Fth1, Furin, Fxyd2, Gbp2, Gda, Ghdc, Gpnmb, Gspt1, Gss, Gsta2, Gstt1, Gypc, H2az2, Hadhb, Hal, Hemgn, Herpud1, Hfe, Hipk1, Hmgb2, Hmox1, Hnrnpa1, Hnrnpf, Hnrnpk,
Hnrnpm, Hsbp1, Hspa8, Iars1, Id3, Idh3g, Il2rg, Impact, Inpp5b, Ipo7, Iqgap3, Irf1, Itgb2, Jkamp, Katnbl1, Kcna2, Khk, Klf4, Pnp, Lage3, Lbr, Lcp1, Lgals3bp, LOC100910973, LOC120101643,
LOC120102456, LOC366772, LOC498277, LOC641523, LOC685020, LOC685548, Lrba, Lrg1, Ltbp4, Lyar, Lyz2, Mag, Map2k5, Map3k12, Marchf6, Mast3, Mbtps1, Mcm4, Med15, Med23, Med6, Mgst1, Mki67, Mob1a, Mpst,
Mrfap1, Mrpl32, Mrps5, Mxd4, Myh9, Ndel1, Nedd4, Nherf1, Nisch, Nlgn2, Notch2, Npm1, Nptxr, Npy, Nudt21, Nup153, Nup88, Ogt, Orm1, Os9, Oxa1l, Pabir1, Pcbp1, Pcna, Pde4b,
Pdia3, Phf2, Picalm, Pilrb2l2, Pkib, Pklr, Plac8, Plcg2, Pld2, Plekha1, Pnpla2, Pnrc2, Pon2, Ppp1ca, Ppp1cb, Ppp1cc, Prdx1, Prdx2, Prelid1, Prex1, Prf1, Prpf3, Prr14l, Psma1, Psma2,
Psmb9, Ptcd3, Ptpn7, Ptprc, Ptpro, Pum2, Pxmp4, Rab11b, Rab4b, Rack1, Rad23b, Rai14, Rasa3, Rassf5, Rb1, Rbl2, Rbm25, Rbm3, Rere, Rgr, Rheb, Rhoa, Ripk1, Rnf10, Rnps1,
Rpl10, Rpl10a, Rpl12, Rpl29, Rpl39, Rpl6, Rps11, Rps17, Rps19, Rps20, Rps3a, Rps5, Rps7-ps20, Rrp7a, Rsad2, Rsrc2, RT1-Da, Rtcb, S100a1, S100a9, Sdcbp, Selenop, Septin1, Septin2, Serpinb9,
Serpini2, Sft2d1, Sh2b2, Shmt2, Slc25a3, Slc38a2, Slc38a6, Slc6a18, Slc7a7, Sltm, Smco4, Snn, Snrpel1, Snx2, Snx3, Xdh, Spcs3, Spic, Srgn, Srp68, Srsf11, Srsf5, Ssrp1, Stmp1, Suclg1,
Synj1, Tagln, Taldo1, Tarbp2, Tbc1d14, Tcf7, Tfdp1, Tfrc, Thoc5, Thpol1, Tln1, Tln2, Tmed2, Tmem223, Tns1, Tp53, Tpm2, Tpm4, Tpt1, Trak2, Tram1, Trim28, Trim5, Trir, Tsc22d1,
Ttyh3, Txnip, Ubqln1, Ucp2, Uqcrc2, Usp38, Vamp4, Vcam1, Vipr1, Vps51, Wbp11, Wbp2, Wipf1, Yipf5, Ythdf3, Zcchc7, Zfp36, Zfp36l2, Zfp414, Zfp868, Zfp91, Zmynd8

Down-regulated or lower (253):
Abi3bp Acaa2 Acadl Actl6a Add3 Adsl Aif1 Akap17a Alad Alas2 Amfr Ankmy2 Ankrd13c Ap1s2 Ap2m1 Arf4 Arl2bp Arl5c Arl6ip5 Atp5f1c Atp5mc3 Atp6ap2 Atp6v0b B3GNT1 Babam2
Bckdhb Btbd10 Bzw2 C18h18orf32 C1h9orf40 C1qa Calm3 Ccnd2 Ccz1 Cd74 Cdc50a Cdh1 Cdipt Cenpt Cib1 Cisd1 Cisd2 Clcn1 Clk4 Clns1a Cnn2 Cnot10 Cox7a2l Cr1l Ctsf
Cul3 Cxxc5 Cyb561a3 Ddx24 Ddx6 Dhrs11 Dnase1l3 Dnpep Dusp7 Eef1b2 Eef2 Eif2s1 Eif5 Etf1 Fam98a Fbxo7 Fcgrt Flna Fundc1 Fyttd1 Galnt2 Gars1 Ggh Gle1 Glod5
Glul Gmfg Gpr21 Gpsm3 Gstp1 Guk1 Hbs1l Hmga2 Hmgn1 Hmgn3 Hprt1 Hspe1 Icam2 Ikzf5 Inhbe Irf7 Isca1 Itm2c Itpa Jak3 Kel Kmt5a Ldha Limd2 Lman1
Lrp6 Lsm5 Lyl1 Lypla2 Macroh2a1 Marcks Med1 Mgmt Mknk1 Mmp14 Mmp2 Mrpl21 Mrpl28 Mrpl9 Mrps35 Msl2 Mta2 Mthfd2 Nap1l1 Ndufa5 Ndufb11 Ndufb7 Ndufb8 Ndufv2 Nme2
Npc2 Nsmaf Nsun2 Nudt16l1 Nufip1 Osbpl9 Pacc1 Papola Pcolce Pecr Pfdn1 Pgap6 Phb2 Pmvk Polr2g Popdc2 Ppie Ppp1r9b Ppp3ca Prph Prr14 Psma5 Psmb3 Psmc1 Psmc2
Psme1 Psme2 Psme4 Pth2r Ptpn6 Ptprj Pts Racgap1 Rbbp6 Rbis Rbm10 Rbp1 Rcor1 RGD1561181 RGD1563521 RGD1565157 Rilpl2 Rmi1 Rnasel Rnaset2 Rnf19a Rpl32 Rpp14 Rps10 Rps15
Rps6 Rps8 Rpsa RT1-DMb S100a16 Samd9 Selenof Selenoh Selenow Serbp1 Sert1 Sertad2 Sf3b2 Sirt7 Skap2 Smap2 Smc3 Sms Snrnp27 Sod1 Son Sparc Spop Sptbn1 Sptlc1
Srrm2 Ssr2 Stat3 Stk10 Stmn1 Stt3b Sub1 Sumo3 Tacr1 Tagln2 Tbce Tcof1 Tcp1 Tmcc2 Tmed7 Tmed9 Tmem147 Tmem176a Tmem204 Tmem256 Tmem263 Tmem50a Tmpo Top1 Tor1aip1
Tprg1l Trappc13 Trappc2 Trim27 Tsc22d4 Tspan3 Tubb4b Txn1 Tyrobp Uba2 Ube2j2 Ubl3 Ubl4a Uhrf2 Urod Use1 Vdac2 Vim Vsir Washc3 Xpo7 Ybx3 Zdhhc16 Zdhhc20 Zeb1
Zfand6 Zfp219 Zfp36l1
